Organism: Homo sapiens
Source: Enrichr library Drug Perturbations from GEO
Set type: genes differentially expressed after treatment with a drug or compound
Resource: http://www.ncbi.nlm.nih.gov/geo/

Up-regulated or higher (325):
ADM, AK4, AKR1B1, ALDOA, ALYREF, AMIGO2, AP1S2, APEX1, ARHGAP12, ARL6IP1, ARPC1A, ARPC2, ARPC5, ASF1A, ASNS, ATF4, ATOX1, ATP5F1A, ATP5MC1, ATP6V1A, BAG3, BIRC2, BNIP3, BRIX1, BUB3,
C12orf75, C6orf62, CAV1, CCN1, CCN2, CCNB1, CCND1, CCNE2, CCT2, CCT4, CCT7, CDC6, CDK1, CEBPB, CEP55, CHAC1, CLK2, COMMD8, COPS5, COX7A2L, CPOX, CTSL, CXCL1, CXCL8, CYC1,
DAP3, DCAF13, DDIT4, DDX1, DDX47, DEK, DLEU1, DNAJB1, DNAJB4, DPM1, DSTN, DTL, DUSP4, DUSP6, EBPL, EIF1, EIF2B1, EIF2S3, EIF3G, EIF3I, EIF4A3, EIF4EBP1, EIF5A, EIF6, ELK3,
ENO1, ENOPH1, EPB41L4A-AS1, EPRS1, EPS8, ERRFI1, EXOSC6, EZH2, FAM216A, FBXO30, FEN1, FOXD1, FTH1, FTH1P5, FTL, GADD45A, GAPDH, GARS1, GAS5, GCLM, GCSHP5, GDI2, GGH, GHITM, GLA,
GRPEL1, GRPEL2, GSTP1, H3-3B, H4C3, HACD3, HAPSTR1, HERPUD1, HHEX, HINT1, HLA-DRA, HLA-DRB1, HLA-DRB5, HMGN2, HMMR, HMOX1, HNRNPA1L2, HOXB2, HSP90AA1, HSP90AB1, HSPA1A, HSPA5, HSPA8, HSPD1, HSPH1,
IER5, IGF2BP3, ILF2, IMP3, IPO7, JTB, KIF11, KPNA2, KRTAP2-3, LAMTOR2, LAPTM4B, LBR, LDHA, LINC00326, LINC00622, LOC728825, LRRC47, LYPLA1, MAD2L1, MAGEA12, MAGEA3, MAGOH, MANSC1, MAPK6, MAT2A,
MDH2, MGME1, MIF, MIX23, MLLT11, MORF4, MRPL15, MRPL27, MRPS30, MSH2, MTCH2, MTHFD2, MYC, NAA50, NACA4P, NARS1, NDUFC2, NEIL3, NET1, NMRAL2P, NNMT, NONO, NOP10, NOP56, NOP58,
NPC2, NPTN, NQO1, NSA2, NSUN2, NUF2, NUP37, NUTF2, OAZ1, ORC6, OVOS2P, PABPC1, PABPC3, PBK, PCNA, PDK1, PGK1, PGRMC1, PLIN2, PLK2, PMAIP1, PNO1, POLE3, POPDC3, PPA1,
PPID, PPIF, PPP1CC, PRDX1, PRDX3, PRIM1, PRNP, PRR11, PSAT1, PSMA1, PSMA4, PSMB6, PSMC3, PSMC5, PSMC6, PSMD10, PSMD8, PTGES3, PTMA, PTMAP5, PTP4A2, PTPN12, PTS, PTTG1, PTTG1IP,
RAN, RBBP7, RGS2, RND3, RPA2, RPL13, RPL13A, RPL18, RPL23A, RPL3, RPL30, RPL41, RPL8, RPLP0, RPS12, RPS17, RPS18, RPS2, RPS3, RPS9, RRM1, RRM2, RRS1, RSL24D1, RUMY4,
S100A10, SCOC, SDCBP, SERBP1, SF3B6, SGK1, SLBP, SLC25A3, SLC25A5, SLC38A2, SLC7A11, SMIM15, SMNDC1, SMURF2, SNHG1, SNHG16, SNRPB2, SNX5, SRP14, SRSF1, SRSF6, SRXN1, STIP1, STK17A, STT3A,
STX17-AS1, SUMO2, SYAP1, SYPL1, TALDO1, TBK1, TFPI2, TFRC, TIMP1, TLR4, TM4SF1, TMED2, TMX1, TNFRSF12A, TNFRSF21, TNPO1, TOMM20, TRIB2, TRIB3, TRIM16, TRMT11, TRMT112, TSC22D1, TSPO, TUBA1C,
TUSC1, TXNRD1, U2AF1, UBA52, UBE2C, UBE2E3, UBE2N, UBE2S, UFD1, UHRF1, UHRF2, UQCRFS1, USP1, USP53, VDAC1, WDR82, WNT5A, XAGE1B, YBX3, YWHAZ, ZCCHC8, ZFAND5, ZNF217, ZNF367, ZNG1F

Down-regulated or lower (275):
IFITM3, RPL9, COTL1, MT-ND4, RPL26, ATP6V0C, SERPINA3, HNRNPK, P4HB, IRS2, SNHG19, SERF2, NDUFA12, MAP7D1, EIF3CL, EEF1D, PSMB1, PTDSS1, COL4A2, PFN1, EEF1A1P9, UBE2E1, CCT8, CHCHD2, PPM1G,
RNPS1, ATP1A1, MT-ND3, S100A4, DANCR, DYNLL1, RPL36A, RCC2, CT45A3, NOB1, HMGN3, FST, FABP5, METTL23, YWHAQ, UBB, UFC1, TUBB4B, H1-0, RPS14P3, RPL24, ZCRB1, ACLY, RPL13AP6, MRPS24,
SF3B4, TNC, SPRY2, RPL6, MT1X, MYBL2, ENTREP3, PHB2, RPS29, GPI, CDCA4, TMSB10, SLC25A6, LINC01419, ACTN4, POLR2F, ERBB3, AAMP, DDB1, TSPAN13, COX7A2, XPOT, MT-CO2, RABGGTB, H2AZ1,
TUBA1A, DKK1, HYOU1, SLC35B2, COMMD2, TXNDC5, CALR, IMP4, OPHN1, PEBP1, SPCS1, RPS11, COX6C, MRPL49, MYOF, RPL39, ATP5F1E, ASF1B, NCOA4, DCAF6, DDX39B, CDK2AP1, SERTAD4, MT-CO1, HOXC6,
LAMP1, RPL22, RPS26, RPS27, PPIB, MORF4L2, SPARC, MRPL24, RPL29, NORAD, CFL1, SH2B3, PFDN5, LOXL4, C1QBP, HMGA1, SLC7A5, MORF4L1, KDELR1, APP, FKBP1A, LASP1, CDC25B, DLEU2, ATP5MJ,
HGS, BZW2, PKM, MSRB1, CMSS1, TTC19, LOC100507263, CREG1, KARS1, MMADHC, DDB2, SLC26A2, LAMTOR5, SIGMAR1, TRIM28, NHP2, SEM1, ATP5MK, BTBD3, NBPF14, RPS8, LSM1, IER2, EEF1B2, GABARAPL2,
ATP5PO, RARS1, TOMM6, EEF2, ATP6V0B, RPL4, NEAT1, HNRNPUL1, METAP1, HSPE1, ADRM1, ATP5MG, AXL, CTSZ, RPL18AP3, TPI1, TUFM, TMEM258, SLC34A3, PA2G4, SNRPE, PTBP1, PPP1R15B, SLC20A1, OST4,
MANF, RPS3A, UFSP2, PKD1P1, CMTM7, MRPL53, LGALS3BP, MT-ND6, GABARAP, STUB1, GAR1, POM121C, MT-CO3, ZFAS1, PSMD3, CD63, IER3, GNAS, FAM32A, TMEM14B, CS, ADAR, MARCKSL1, HNRNPA2B1, HDGF,
RPL38, IRAK1, DDX5, KRT18, SH3BGRL3, HNRNPA1, CAVIN1, ZNG1A, DDX21, SOX10, DAP, EIF3H, MT1H, UBC, PRKAR1A, COXFA4, NBPF9, PRDX4, TPT1, ID1, RAP1B, RCN1, MALAT1, TBCA, PSMB4,
RAB1B, KCNN4, ARPC3, MT2A, ID3, TMX2, DYNLT3, MLF2, INHBA, RPL7L1, LGALS1, BOLA2, S100A11, NBPF15, POLR2K, RPF2, HK1, PARK7, SEC61G, TIPARP, IGFBP4, SLC5A3, KIFAP3, POLR2G, SLIRP,
FXYD5, KLF10, PLOD3, CIAO2B, UQCRH, PEA15, NACA, CKS2, RPL12, DBI, NDUFS5, PRPF8, NDUFB1, NDUFAB1, ADI1, NDUFB11, MT-ND2, FAU, PSMB3, ATP1B1, STRAP, CPSF7, TOMM7, BTF3, SRSF9

Gene list: MLN4924 73014187 human GSE30531 sample 2644
Study: GSE30531
